# Bosentan (hydrate)_LoVo

Organism: Homo sapiens
Source: Harmonizome dataset Tahoe Therapeutics Tahoe 100M Perturbation Atlas
Set type: drug perturbation
Association: gene-drug perturbation associations by differential expression of gene following drug perturbation
Measurement: gene expression by RNA-seq

Bosentan (hydrate) perturbation in LoVo cell line (Tahoe Therapeutics)

Increased expression (100):
HSP90B1, MDM2, GOLGA4, HSP90AB1, NPM1, EPS8, PRELID2, HSPA5, ZNF292, CANX, MON2, AKAP9, BTBD9, KMT2C, ZFAND3, GFPT1, PTEN, HSPA9, CDK19, OGA, RFX3, MED13L, TMF1, HNRNPA1, EREG,
CCPG1, UACA, NKTR, BIRC6, PAG1, COG5, RB1CC1, CSTPP1, USP3, GARS1, PIK3C2A, CDC42SE2, TAF1D, ESYT2, RBPJ, NIPBL, KIF5B, ASCC3, UBA6, HERC1, HNRNPDL, ACBD3, EIF4B, CLINT1, ARHGEF12,
P4HA1, DSCAM, TNKS, XPO1, BBX, ADAM10, FAM13A, RNF145, RLF, NAP1L1, HSPD1, CARD16, EPRS1, MYO6, KDM2A, HELZ, PRRC2C, ARHGAP5, USP34, ERO1A, ATXN1, MINDY2, CSDE1, SF3B1, ZFC3H1,
LRRC1, AP3B1, MLEC, PDIA3, SLCO1B3, PTBP3, SUCO, ESRP1, EGLN1, CEP350, SNX13, CALU, PAN3, TMTC2, MXI1, JMY, PHF3, TBL1XR1, PSAT1, PJA2, NUP58, POU2F1, ANO6, PNISR, LARGE1

Decreased expression (100):
CD55, LMO7, ANXA2, MYO1E, GAPDH, GPRC5A, THSD4, FLNB, EZR, MX1, PKM, ACTG1, ITGA2, ZC3HAV1, RIGI, RNF213, PTPRB, RIMKLB, MPRIP, ACTN4, SP100, VCL, HNRNPA2B1, LGR5, CATSPERB,
LAMA4, PPP3CA, RPLP1, SLC12A2, FBXO11, SLC38A2, OXSR1, PDE4D, EGR1, SLCO1B3-SLCO1B7, ITGA6, ZSWIM6, IL1RAPL1, HSP90AA1, PALLD, CLDN4, ARIH1, INTS6, STAT1, PDLIM5, IMMP2L, MUC13, SERINC5, F3, SPINK13,
SPON1, CYSTM1, ITGB4, TC2N, DIAPH1, P3H2, RCOR1, EPHA2, SLC7A11, NABP1, PRSS3, MYOF, PLSCR1, MYO5B, MYH14, NT5C2, RPS19, GMDS, PARP14, B4GALNT3, CEMIP, CLIC5, OAS3, MX2, IFI6,
HLA-B, MT2A, C6orf132, OGDH, UBAP2, LRRFIP1, CEACAM5, CUX1, TMSB10, CALB1, FRMD5, TNRC18, CTBP2, KRT18, DDX60L, FUS, TJP1, SERPINB1, RAP1B, LAMB3, RHPN2, PABPC1, SLC6A20, POTEF, TBC1D8
